Organism: Homo sapiens
Source: Harmonizome dataset Tahoe Therapeutics Tahoe 100M Perturbation Atlas
Set type: drug perturbation
Association: gene-drug perturbation associations by differential expression of gene following drug perturbation
Measurement: gene expression by RNA-seq

Increased expression (100):
- EEF2 (eukaryotic translation elongation factor 2)
- LOC112694756 (uncharaterized LOC112694756)
- GNPDA1 (glucosamine-6-phosphate deaminase 1)
- HSPA5 (heat shock protein family A (Hsp70) member 5)
- SRRM2 (serine/arginine repetitive matrix 2)
- VCL (vinculin)
- PDE4B (phosphodiesterase 4B)
- LPP (LIM domain containing preferred translocation partner in lipoma)
- PLXNA1 (plexin A1)
- RPL3 (ribosomal protein L3)
- TMSB4X (thymosin beta 4 X-linked)
- HDLBP (high density lipoprotein binding protein)
- ERO1A (endoplasmic reticulum oxidoreductase 1 alpha)
- HSP90AB1 (heat shock protein 90 alpha family class B member 1)
- CPED1 (cadherin like and PC-esterase domain containing 1)
- INPP4B (inositol polyphosphate-4-phosphatase type II B)
- EIF4H (eukaryotic translation initiation factor 4H)
- B3GALT1 (beta-1,3-galactosyltransferase 1)
- LOXL3 (lysyl oxidase like 3)
- ELOVL5 (ELOVL fatty acid elongase 5)
- CALR (calreticulin)
- HNRNPA1 (heterogeneous nuclear ribonucleoprotein A1)
- SLC25A6 (solute carrier family 25 member 6)
- ACTG1 (actin gamma 1)
- HLA-C (major histocompatibility complex, class I, C)
- CRIM1 (cysteine rich transmembrane BMP regulator 1)
- ENOX1 (ecto-NOX disulfide-thiol exchanger 1)
- ZMIZ1 (zinc finger MIZ-type containing 1)
- PPP1R15A (protein phosphatase 1 regulatory subunit 15A)
- PRRC2A (proline rich coiled-coil 2A)
- NFIA (nuclear factor I A)
- FASN (fatty acid synthase)
- ENO2 (enolase 2)
- NPAS2 (neuronal PAS domain protein 2)
- DYNC1H1 (dynein cytoplasmic 1 heavy chain 1)
- FBLN2 (fibulin 2)
- RPL13A (ribosomal protein L13a)
- EIF4A2 (eukaryotic translation initiation factor 4A2)
- AMOTL2 (angiomotin like 2)
- SF3B1 (splicing factor 3b subunit 1)
- FAT1 (FAT atypical cadherin 1)
- PCBP2 (poly(rC) binding protein 2)
- NFKB2 (nuclear factor kappa B subunit 2)
- RBPJ (recombination signal binding protein for immunoglobulin kappa J region)
- ANKRD11 (ankyrin repeat domain 11)
- HNRNPA2B1 (heterogeneous nuclear ribonucleoprotein A2/B1)
- PER1 (period circadian regulator 1)
- CTIF (cap binding complex dependent translation initiation factor)
- RPL35A (ribosomal protein L35a)
- HSPA8 (heat shock protein family A (Hsp70) member 8)
- RBMS3 (RNA binding motif single stranded interacting protein 3)
- WDR43 (WD repeat domain 43)
- EIF4B (eukaryotic translation initiation factor 4B)
- SAMD4A (sterile alpha motif domain containing 4A)
- SYNCRIP (synaptotagmin binding cytoplasmic RNA interacting protein)
- FLNA (filamin A)
- CD47 (CD47 molecule)
- HSPD1 (heat shock protein family D (Hsp60) member 1)
- RHOA (ras homolog family member A)
- FOXP1 (forkhead box P1)
- MSI2 (musashi RNA binding protein 2)
- SSBP2 (single stranded DNA binding protein 2)
- GLI2 (GLI family zinc finger 2)
- HJURP (Holliday junction recognition protein)
- PABPC1 (poly(A) binding protein cytoplasmic 1)
- TRERF1 (transcriptional regulating factor 1)
- CAMKMT (calmodulin-lysine N-methyltransferase)
- FKBP10 (FKBP prolyl isomerase 10)
- EPS8 (EGFR pathway substrate 8, signaling adaptor)
- CNOT1 (CCR4-NOT transcription complex subunit 1)
- GANAB (glucosidase II alpha subunit)
- GCNT1 (glucosaminyl (N-acetyl) transferase 1)
- SEC61A1 (SEC61 translocon subunit alpha 1)
- NEBL (nebulette)
- ATP7B (ATPase copper transporting beta)
- TFG (trafficking from ER to golgi regulator)
- ACTN4 (actinin alpha 4)
- FLNB (filamin B)
- ATOSA (atos homolog A)
- CACNB4 (calcium voltage-gated channel auxiliary subunit beta 4)
- ENTPD6 (ectonucleoside triphosphate diphosphohydrolase 6)
- GOLGA2 (golgin A2)
- HNRNPH1 (heterogeneous nuclear ribonucleoprotein H1)
- IGF1R (insulin like growth factor 1 receptor)
- USP36 (ubiquitin specific peptidase 36)
- PYGB (glycogen phosphorylase B)
- SREBF2 (sterol regulatory element binding transcription factor 2)
- NCOR2 (nuclear receptor corepressor 2)
- OGT (O-linked N-acetylglucosamine (GlcNAc) transferase)
- PTTG1IP (PTTG1 interacting protein)
- SEMA3A (semaphorin 3A)
- PDGFC (platelet derived growth factor C)
- CNOT6L (CCR4-NOT transcription complex subunit 6 like)
- DDIT4 (DNA damage inducible transcript 4)
- NAV2 (neuron navigator 2)
- OAZ1 (ornithine decarboxylase antizyme 1)
- RACK1 (receptor for activated C kinase 1)
- TPI1 (triosephosphate isomerase 1)
- SURF4 (surfeit 4)
- SND1 (staphylococcal nuclease and tudor domain containing 1)

Decreased expression (100):
- GAPDH (glyceraldehyde-3-phosphate dehydrogenase)
- PTMA (prothymosin alpha)
- PDE4D (phosphodiesterase 4D)
- ADAM10 (ADAM metallopeptidase domain 10)
- TPT1 (tumor protein, translationally-controlled 1)
- RPS6 (ribosomal protein S6)
- RPS2 (ribosomal protein S2)
- CCND1 (cyclin D1)
- MINDY2 (MINDY lysine 48 deubiquitinase 2)
- BMP10 (bone morphogenetic protein 10)
- PKM (pyruvate kinase M1/2)
- USP34 (ubiquitin specific peptidase 34)
- IFI16 (interferon gamma inducible protein 16)
- CD55 (CD55 molecule (Cromer blood group))
- CALM2 (calmodulin 2)
- EML4 (EMAP like 4)
- JMJD1C (jumonji domain containing 1C)
- ERC2 (ELKS/RAB6-interacting/CAST family member 2)
- ARL4C (ARF like GTPase 4C)
- ANXA1 (annexin A1)
- ALDH3A2 (aldehyde dehydrogenase 3 family member A2)
- NPM1 (nucleophosmin 1)
- TXNRD1 (thioredoxin reductase 1)
- NUCKS1 (nuclear casein kinase and cyclin dependent kinase substrate 1)
- IMMP2L (inner mitochondrial membrane peptidase subunit 2)
- S100A10 (S100 calcium binding protein A10)
- IRF2BP2 (interferon regulatory factor 2 binding protein 2)
- RPS23 (ribosomal protein S23)
- RPS8 (ribosomal protein S8)
- MACROD2 (mono-ADP ribosylhydrolase 2)
- RPL26 (ribosomal protein L26)
- TBL1XR1 (TBL1X/Y related 1)
- SPRY1 (sprouty RTK signaling antagonist 1)
- NIPBL (NIPBL cohesin loading factor)
- SETD5 (SET domain containing 5)
- UBC (ubiquitin C)
- TAOK1 (TAO kinase 1)
- ZNF217 (zinc finger protein 217)
- SMNDC1 (survival motor neuron domain containing 1)
- ATP9B (ATPase phospholipid transporting 9B)
- TAS2R14 (taste 2 receptor member 14)
- MKI67 (marker of proliferation Ki-67)
- TMEM65 (transmembrane protein 65)
- GPHN (gephyrin)
- CCNI (cyclin I)
- SPATS2L (spermatogenesis associated serine rich 2 like)
- RPL9 (ribosomal protein L9)
- TM4SF1 (transmembrane 4 L six family member 1)
- RPL7A (ribosomal protein L7a)
- HSP90AA1 (heat shock protein 90 alpha family class A member 1)
- SQSTM1 (sequestosome 1)
- RAB10 (RAB10, member RAS oncogene family)
- TEAD1 (TEA domain transcription factor 1)
- ALDH1A2 (aldehyde dehydrogenase 1 family member A2)
- RPS15 (ribosomal protein S15)
- RPLP2 (ribosomal protein lateral stalk subunit P2)
- SENP6 (SUMO specific peptidase 6)
- WSB1 (WD repeat and SOCS box containing 1)
- MYO9A (myosin IXA)
- ECPAS (Ecm29 proteasome adaptor and scaffold)
- ANKRD12 (ankyrin repeat domain 12)
- RPL38 (ribosomal protein L38)
- ZNF608 (zinc finger protein 608)
- EIF5B (eukaryotic translation initiation factor 5B)
- FER (FER tyrosine kinase)
- NBEAL1 (neurobeachin like 1)
- NAP1L1 (nucleosome assembly protein 1 like 1)
- SDK1 (sidekick cell adhesion molecule 1)
- MAP1LC3B (microtubule associated protein 1 light chain 3 beta)
- PHF3 (PHD finger protein 3)
- H1-4 (H1.4 linker histone, cluster member)
- SPAG9 (sperm associated antigen 9)
- NFE2L2 (NFE2 like bZIP transcription factor 2)
- RPS24 (ribosomal protein S24)
- RSRC1 (arginine and serine rich coiled-coil 1)
- ASH1L (ASH1 like histone lysine methyltransferase)
- MAP4 (microtubule associated protein 4)
- SOS1 (SOS Ras/Rac guanine nucleotide exchange factor 1)
- S100A11 (S100 calcium binding protein A11)
- PHIP (PHIP subunit of CUL4-Ring ligase complex)
- ACTR2 (actin related protein 2)
- RPS13 (ribosomal protein S13)
- IBTK (inhibitor of Bruton tyrosine kinase)
- ITGB1 (integrin subunit beta 1)
- PUM2 (pumilio RNA binding family member 2)
- TAF1D (TATA-box binding protein associated factor, RNA polymerase I subunit D)
- SERPINB1 (serpin family B member 1)
- RPL19 (ribosomal protein L19)
- BRD2 (bromodomain containing 2)
- RPS5 (ribosomal protein S5)
- NAMPT (nicotinamide phosphoribosyltransferase)
- RPL36A (ribosomal protein L36a)
- GALNT5 (polypeptide N-acetylgalactosaminyltransferase 5)
- RPS10 (ribosomal protein S10)
- UBXN4 (UBX domain protein 4)
- B2M (beta-2-microglobulin)
- LOC102724023 (glutamine amidotransferase class 1 domain containing 3B)
- HSP90B1 (heat shock protein 90 beta family member 1)
- EIF1 (eukaryotic translation initiation factor 1)
- RPL32 (ribosomal protein L32)

Set: Phenytoin (sodium)_SNU-1
Phenytoin (sodium) perturbation in SNU-1 cell line (Tahoe Therapeutics)
